Gene list: Fingolimod (hydrochloride)_HOP62
Species: Homo sapiens
Database: Harmonizome dataset Tahoe Therapeutics Tahoe 100M Perturbation Atlas
Description: Fingolimod (hydrochloride) perturbation in HOP62 cell line (Tahoe Therapeutics)
Set type: drug perturbation
Association: gene-drug perturbation associations by differential expression of gene following drug perturbation
Measurement: gene expression by RNA-seq

Increased expression (100):
- TRIO (trio Rho guanine nucleotide exchange factor)
- ELL2 (elongation factor for RNA polymerase II 2)
- ERRFI1 (ERBB receptor feedback inhibitor 1)
- FAM13A (family with sequence similarity 13 member A)
- NPM1 (nucleophosmin 1)
- DTNA (dystrobrevin alpha)
- RPS6 (ribosomal protein S6)
- SPAG9 (sperm associated antigen 9)
- SIPA1L3 (signal induced proliferation associated 1 like 3)
- SLC2A3 (solute carrier family 2 member 3)
- RPS2 (ribosomal protein S2)
- FNDC3B (fibronectin type III domain containing 3B)
- MYH9 (myosin heavy chain 9)
- VEGFA (vascular endothelial growth factor A)
- GOLGA4 (golgin A4)
- UBR5 (ubiquitin protein ligase E3 component n-recognin 5)
- JARID2 (jumonji and AT-rich interaction domain containing 2)
- HIVEP2 (HIVEP zinc finger 2)
- ADM (adrenomedullin)
- PTPRM (protein tyrosine phosphatase receptor type M)
- OGA (O-GlcNAcase)
- UBA6 (ubiquitin like modifier activating enzyme 6)
- HELZ (helicase with zinc finger)
- SEC24A (SEC24 homolog A, COPII component)
- PTMA (prothymosin alpha)
- ZNF292 (zinc finger protein 292)
- RBM39 (RNA binding motif protein 39)
- RBPJ (recombination signal binding protein for immunoglobulin kappa J region)
- AKAP12 (A-kinase anchoring protein 12)
- ATP13A3 (ATPase 13A3)
- SETD5 (SET domain containing 5)
- NUP58 (nucleoporin 58)
- GBE1 (1,4-alpha-glucan branching enzyme 1)
- RUNX1 (RUNX family transcription factor 1)
- KHDRBS3 (KH RNA binding domain containing, signal transduction associated 3)
- RNF24 (ring finger protein 24)
- USP3 (ubiquitin specific peptidase 3)
- MAP4K4 (mitogen-activated protein kinase kinase kinase kinase 4)
- NAV2 (neuron navigator 2)
- HPCAL1 (hippocalcin like 1)
- TAC4 (tachykinin precursor 4)
- FLNB (filamin B)
- BTAF1 (B-TFIID TATA-box binding protein associated factor 1)
- KTN1 (kinectin 1)
- WDR45B (WD repeat domain 45B)
- HSP90AB1 (heat shock protein 90 alpha family class B member 1)
- NDRG1 (N-myc downstream regulated 1)
- ITGB1 (integrin subunit beta 1)
- RNMT (RNA guanine-7 methyltransferase)
- KMT2E (lysine methyltransferase 2E (inactive))
- RASSF8 (Ras association domain family member 8)
- PUM2 (pumilio RNA binding family member 2)
- NGLY1 (N-glycanase 1)
- HNRNPU (heterogeneous nuclear ribonucleoprotein U)
- CAPRIN2 (caprin family member 2)
- WAC (WW domain containing adaptor with coiled-coil)
- GOLT1B (golgi transport 1B)
- DYRK1A (dual specificity tyrosine phosphorylation regulated kinase 1A)
- LUC7L3 (LUC7 like 3 pre-mRNA splicing factor)
- ANKRD11 (ankyrin repeat domain 11)
- FGFR1 (fibroblast growth factor receptor 1)
- P4HA1 (prolyl 4-hydroxylase subunit alpha 1)
- TMF1 (TATA element modulatory factor 1)
- NAP1L1 (nucleosome assembly protein 1 like 1)
- TPT1 (tumor protein, translationally-controlled 1)
- HSPA8 (heat shock protein family A (Hsp70) member 8)
- FMNL2 (formin like 2)
- KMT2C (lysine methyltransferase 2C)
- WSB1 (WD repeat and SOCS box containing 1)
- PPARD (peroxisome proliferator activated receptor delta)
- RLF (RLF zinc finger)
- RABGEF1 (RAB guanine nucleotide exchange factor 1)
- SRP54 (signal recognition particle 54)
- BNIP3L (BCL2 interacting protein 3 like)
- PPFIA1 (PPFI scaffold protein A1)
- EEF1A1 (eukaryotic translation elongation factor 1 alpha 1)
- MSN (moesin)
- SPOCK1 (SPARC (osteonectin), cwcv and kazal like domains proteoglycan 1)
- PSMD14 (proteasome 26S subunit, non-ATPase 14)
- SEPTIN9 (septin 9)
- MYO1B (myosin IB)
- CHD1 (chromodomain helicase DNA binding protein 1)
- PRRC2C (proline rich coiled-coil 2C)
- IRS2 (insulin receptor substrate 2)
- DOT1L (DOT1 like histone lysine methyltransferase)
- NOP58 (NOP58 ribonucleoprotein)
- NAMPT (nicotinamide phosphoribosyltransferase)
- RNF145 (ring finger protein 145)
- SFPQ (splicing factor proline and glutamine rich)
- UGCG (UDP-glucose ceramide glucosyltransferase)
- RPL12 (ribosomal protein L12)
- UBA2 (ubiquitin like modifier activating enzyme 2)
- ARID4B (AT-rich interaction domain 4B)
- MATR3 (matrin 3)
- PPFIBP1 (PPFIB scaffold protein 1)
- RPL7 (ribosomal protein L7)
- HOOK2 (hook microtubule tethering protein 2)
- RPL3 (ribosomal protein L3)
- SHB (SH2 domain containing adaptor protein B)
- QKI (QKI, KH domain containing RNA binding)

Decreased expression (100):
FN1, GAPDH, VIM, SERPINE1, TMSB10, EGR1, GLIS3, IGF2, CD44, AHNAK, TENM2, HMGA2, TIMP1, ZBTB20, CDH13, CCND1, NALF1, HSP90AA1, DST, COL1A1, HSPA5, RAI14, ENO1, TNNC1, CXCL8,
EXT1, PHLDA1, LOX, IGFBP3, ITGA3, MT2A, COL5A1, ANKRD28, VCL, BICD1, FMN1, IL1RAPL1, TXNIP, TANC2, PLEKHA5, PGK1, BPTF, MYL12A, ETV6, RAD51B, LOC112694756, MBD5, POTEF, KCNQ5, TUBB,
CALM1, MAP1B, COL6A3, SPARC, RIN2, PDE4D, LDHA, PRSS23, ACTG1, TGFBI, ANXA2, CANX, NF1, INHBA, TBC1D5, MYO9A, IL1B, ACTN4, IGFBP4, PRKCA, TPM4, PDIA3, FTL, PTPRK, F3,
ENPP1, CYB5R3, TPM1, EPAS1, NECTIN3, KLF12, LPP, TPI1, IMMP2L, ANTXR1, CAV1, CDK6, ADAMTS6, TOP2A, ALDH1A3, RPL35A, FTH1, MAML3, HDLBP, KPNB1, OSMR, SMYD3, EHBP1, CAVIN1, MRC2
